Set: CPC001 VCAP 6H-taxol-10.0
Species: Homo sapiens
Database: Enrichr library LINCS L1000 Chem Pert
Set type: genes differentially expressed after treatment with a drug or compound
Resource: https://clue.io/

Up-regulated or higher (6):
BATF, DSG2, INF2, NAXD, NOTCH1, TDRD3

Down-regulated or lower (8):
TMCO1, CDC42BPA, NALF2, DLK2, SOX11, FMO2, ELAVL1, AOX1
